# APEX2

Organism: Homo sapiens
Source: Harmonizome dataset CM4AI KOLF21J CRISPRi Gene Perturbation Atlas
Set type: gene perturbation
Association: gene-gene perturbation associations by differential expression of gene A following perturbation of gene B
Measurement: gene expression by RNA-seq

APEX nuclease (apurinic/apyrimidinic endonuclease) 2. Apurinic/apyrimidinic (AP) sites occur frequently in DNA molecules by spontaneous hydrolysis, by DNA damaging agents or by DNA glycosylases that remove specific abnormal bases. AP sites are pre-mutagenic lesions that can prevent normal DNA replication so the cell contains systems to identify and repair such sites. Class II AP endonucleases cleave the phosphodiester backbone 5' to the AP site. This gene encodes a protein shown to have a weak class II AP endonuclease activity. Most of the encoded protein is located in the nucleus but some is also present in mitochondria. This protein may play an important role in both nuclear and mitochondrial base excision repair. Alternatively spliced transcript variants encoding multiple isoforms have been observed for this gene. [provided by RefSeq, Nov 2012] (NCBI Entrez Gene Database, 27301)

Increased expression (253):
COX7A1, KLRK1, OR8A1, BSND, OR2A42, PRSS41, SLC35G5, HES7, SOX18, KRT23, GRXCR2, SLC46A2, LIPH, ELAVL4, GPR6, TSSK4, XPNPEP2, CD6, MYBPHL, SLC6A7, SLC6A2, WDR87, MS4A4A, MYBPC3, SLC25A41,
PAX3, PTGS1, TBC1D3, PGBD4, ETV2, MPP4, KIAA1755, NR4A3, ALDH8A1, IL23R, TPRX1, PRDM16, HBZ, LILRB4, LRG1, CIITA, GPR21, MYCT1, LYZL6, RFPL3, TNS4, F2, WNT8A, TPH1, LRTM3,
ASDURF, GBP4, MCHR2, GPR35, SPEM1, RD3, SPATA31C2, SRGN, LOC107986837, OR6F1, PLAAT4, MSANTD5, SPMAP1, LOC124906010, RHEX, SMIM43, H2AC19, POU2AF2, IHO1, SEPTIN12, PLPP4, CALHM5, PAPOLB, RDH8, OR52E4,
CACNA1S, NPIPB9, CXCL11, CBLN2, COL6A6, FCGR2A, WNT11, IRF5, CLDN2, PCDHB12, C1QTNF9, SLC12A3, SPATA22, OR51M1, GATA4, TRPA1, SLC22A8, HNF1B, PCDHGC3, PXDC1, HAL, SBSN, PTPRH, FZD1, SFTA2,
KCNA6, OPRK1, CDC20B, ADGRA1, AQP8, DPRX, CYP2A6, TM4SF19, LRRC43, FNDC9, SLFN12L, HHATL, TMEM255A, SCGB1A1, PLA2G4E, DRD5, DYTN, PCDHGB5, RPA4, LCN1, PRM1, CALHM3, ITGB7, TG, ANKRD53,
CDH17, IP6K3, SLC6A20, IBSP, IDI2, LYPD5, LRRC25, PROK1, CPA2, APOC2, IRGM, KCNA5, BAHCC1, IFNL4, WNT7B, IL40, DHH, KCNA2, R3HDML, C4BPA, FCAR, PPP1R3A, ANKRD2, SNTN, FOXS1,
SULT1C3, NAT16, PADI1, GCSAML, SPATA31A3, PCDHGB7, PITX2, ANKRD30B, CLEC2B, PHACTR3, EIF4E1B, KRTAP9-4, LAMP5, CMPK2, DDX4, LY6G6C, OR52N1, OR56B1, CSF3R, SLC4A9, HGF, MLIP, CHRNA9, BATF3, TAF6,
KANK2, N4BP3, H4C5, RSBN1L, MALL, MTMR7, ANKS1A, ZNF653, DNASE1L1, PRKAB2, TACR3, PCDHA6, CCDC152, IL1R1, PLXDC1, CD36, MSX1, SFRP4, MST1, SPNS2, GNRH1, EMCN, OPRL1, EPN3, ATG16L2,
STXBP5L, SNX9, USP8, RAB4A, LAMB4, DIS3L, UBA7, CD7, TNPO1, INSYN1, FOXJ3, LGALS9, CACNA1A, TP53I11, CCDC160, HEATR1, NFE2L2, SLCO4C1, ZNRD2, CYB561, TFAP4, OCEL1, TMEM200B, NEMF, CRTC1,
CD38, ZFAND5, DMXL2, CHM, COQ8A, BRI3BP, LRAT, RAD50, TRIM65, ZC3H3, CYTH1, C16orf96, TAP2, ENOPH1, ALKBH5, TMEM81, CDR2L, ZNF221, CCDC86, XRCC6, SEMA4F, PLEKHG6, TLE3, LYPLA1, TAFAZZIN,
SLC27A3, NALCN, MYRF

Decreased expression (115):
IRF2-DT, TNFAIP6, CXCL1, ARSI, CACNA1I, TDRD1, CRYGA, CHRNA10, DCST1, NKPD1, BOLL, KCNC2, UNC45B, TRIM73, C1QTNF12, AVPR1B, CYP3A7, ACTL8, SLC26A8, NANOS3, UPB1, RNF167, CCL5, FAM90A1, FAM86B2,
GP1BA, MB, TREH, MUC19, BCO1, PRR4, UTS2B, VWF, PYHIN1, SCNN1D, MYLK3, ABCB9, CHST8, DENND11, MIA2, USP12, NMT1, CDC20, PPP1R1B, GHRL, VEGFC, C1orf167, FCRL5, SRXN1, SOX21,
FKBP5, NME8, CRACR2A, IQUB, ADAMTS2, ADGRD2, FBXO22, PHKG2, YLPM1, NOL4L, DTX4, KRTDAP, ACVR2B, ZNRF3, TOMM40L, LCN10, VSNL1, CACNB3, JPH3, PARP12, YEATS2, DUSP11, TSEN15, RASL11A, OR2H2,
PTPN13, LINC02610, PHF7, PTP4A2, SUGP1, TSPYL5, SPEN, PPP2R2D, EHMT1, FAM24B, TRPC3, LMO3, PAQR7, DMXL1, RASGRP4, TBC1D20, GLYATL2, BTAF1, MAP4K4, TMEM18, PNPT1, LIN28B, ACVR1C, MAPK13, SCAF1,
WSB1, ZBTB35, KDM4D, LPXN, FGD3, GREM2, ZNF688, FPGS, SFRP1, XPR1, CWC15, ZNF714, IRAK3, TBC1D9, RNF145
